Organism: Homo sapiens
Source: CM4AI KOLF21J CRISPRi Gene Perturbation Atlas, Harmonizome

Up-regulated genes (260):
ABCB11, ABCG4, ACP3, ADAM12, ADAM33, ADPRHL1, ADRA2A, ADRB2, AGAP2, AHNAK2, AKR1D1, AKR7L, ALX4, AMH, ANKRD62, APOB, APOL6, AQP4, ARGLU1, ARHGEF15, ARMC12, ARMCX5-GPRASP2, ARR3, ARSI, ASB17,
ASCL5, ASF1B, ASPG, ATF7IP, ATP1B3, AVPR2, B3GALNT1, B3GNT8, BHLHA15, C11orf16, C17orf78, C1QL2, C1QL3, CACNA2D4, CALML4, CARD9, CBLN2, CBY2, CCDC142, CCDC9B, CD177, CD300A, CDCA8, CFAP70, CFAP74,
CHRNA1, CHRNB3, CHUK, CIMIP7, CIT, CLRN1, CNOT12, COMMD7, CPNE8, CPXM1, CRIP2, CTSO, CX3CR1, DCAF15, DCAF4L1, DLK1, DLX4, DNAAF19, DNAH10, DNAH12, DNAJA2, DRC10, DRC7, DRICH1, DSG3,
DUXA, ECSCR, EDC3, EGFL6, ELK1, ENO4, EPCIP, ETDA, EXOSC10, F5, FAIM2, FAM151A, FAT4, FGR, FKBP15, FNDC11, FNDC9, FPR2, FRAT2, GABRA2, GABRR3, GDF6, GJA5, GLIPR1L2, GMFG,
GOLGA6A, GOLGA6C, GOLGA8K, GOT1, GP1BA, GPR157, GRIK4, GUCY2F, GZMM, HEPHL1, HMGB4, HMX1, HSPB7, HSPB9, HTR1B, IFI16, IHO1, IL12A, INAVA, ING2, IQCC, IQGAP1, IRF7, ISCA1, ITGB7,
ITIH6, ITK, KBTBD7, KLF1, KLF2, KLHL35, LBP, LECT2, LGALS3, LHFPL7, LMOD3, LOXHD1, LPA, LRG1, LY6H, LY6S, LYL1, LYPD1, MAGED4, MAMLD1, MAP2K6, MB, MEIOC, MELTF, MILR1,
MISP, MLANA, MRPL30, MRPS16, MTNR1A, MTTP, MYBPC1, MYCT1, MYL10, MYL7, NCCRP1, NCR3LG1, NMBR, NT5DC4, OLIG1, OLIG3, OOSP1, OPRK1, PAX6, PCDHB4, PDZD9, PER2, PFN4, PKP1, PNMA8A,
POMC, POTEF, PRAP1, PRDM12, PRKCB, PRM1, PROC, PROX2, PRRT4, PRRX1, PSG8, PTPN20, RAB6D, RAG2, RASGRF1, RASL10A, RECQL5, RNF168, ROPN1B, RRH, RSPH10B2, S100A14, SAA2, SEBOX, SEMA3G,
SEPTIN10, SERPINE1, SESTD1, SFXN3, SHARPIN, SIDT1, SIRPG, SLC22A8, SLC34A2, SLC7A4, SLFN12L, SOCS3, SOX15, SPINK14, SPMIP11, SPON1, SRGN, SSTR1, ST18, STMN4, STOML1, STOML2, SYCP2, SYCP3, TAFA3,
TAS2R1, TBC1D21, TBC1D22A, TCEAL3, TENM3, TEX2, TGM6, THEMIS, TLE6, TMEM175, TMIGD3, TMX1, TOR3A, TPGS1, TRAPPC2, TSC22D2, TTC36, TUBA3E, USP50, UTP3, UTS2R, VAX2, VWC2L, VWF, WDR64,
XKRX, YY1AP1, ZBTB16, ZCCHC18, ZFP3, ZNF354C, ZNF436, ZNF534, ZNF655, ZNF763

Silenced gene: PNMA2
